Organism: Homo sapiens
Source: Enrichr library LINCS L1000 Chem Pert
Set type: genes differentially expressed after treatment with a drug or compound
Resource: https://clue.io/

Up-regulated or higher (37):
ECM1 DAPK1 RPA3 MCUR1 TSPAN4 TSPAN5 DRAM1 KLF6 RETREG1 FXYD2 SAT1 CDKN1B MAL SYT1 RGS10 GARRE1 GRB7 ADH5 CXCL14 CRYBG1 XIST SCGB2A1 TRDV3 RGS1 TXNIP
PAX8 PRKCH LRRC17 SPARC RHOB CHST15 APOBEC3B FHL1 WNT5A CXCL12 FGFR3 TSC22D3

Down-regulated or lower (47):
- ACTR2 (actin related protein 2)
- AKAP12 (A-kinase anchoring protein 12)
- ALOX5 (arachidonate 5-lipoxygenase)
- AZGP1 (alpha-2-glycoprotein 1, zinc-binding)
- C3 (complement C3)
- CES1 (carboxylesterase 1)
- CHGB (chromogranin B)
- CLDN18 (claudin 18)
- COL15A1 (collagen type XV alpha 1 chain)
- COL4A5 (collagen type IV alpha 5 chain)
- CTSG (cathepsin G)
- CXCL8 (C-X-C motif chemokine ligand 8)
- CYP1B1 (cytochrome P450 family 1 subfamily B member 1)
- DDX3Y (DEAD-box helicase 3 Y-linked)
- EFNB2 (ephrin B2)
- ELANE (elastase, neutrophil expressed)
- HP (haptoglobin)
- HPGD (15-hydroxyprostaglandin dehydrogenase)
- IRS2 (insulin receptor substrate 2)
- JAG1 (jagged canonical Notch ligand 1)
- KDM5D (lysine demethylase 5D)
- LTF (lactotransferrin)
- LYN (LYN proto-oncogene, Src family tyrosine kinase)
- MAT2A (methionine adenosyltransferase 2A)
- MS4A3 (membrane spanning 4-domains A3)
- OLFM4 (olfactomedin 4)
- PCDH9 (protocadherin 9)
- PGC (progastricsin)
- PLAT (plasminogen activator, tissue type)
- PMP22 (peripheral myelin protein 22)
- POSTN (periostin)
- PRKCB (protein kinase C beta)
- PTGS2 (prostaglandin-endoperoxide synthase 2)
- PUF60 (poly(U) binding splicing factor 60)
- RARRES1 (retinoic acid receptor responder 1)
- RNASE2 (ribonuclease A family member 2)
- RPS4Y1 (ribosomal protein S4 Y-linked 1)
- SLC24A3 (solute carrier family 24 member 3)
- SST (somatostatin)
- TCL1A (TCL1 family AKT coactivator A)
- TENT5A (terminal nucleotidyltransferase 5A)
- TF (transferrin)
- TFF1 (trefoil factor 1)
- TGM2 (transglutaminase 2)
- THBD (thrombomodulin)
- TIMP1 (TIMP metallopeptidase inhibitor 1)
- TMEM47 (transmembrane protein 47)

Set: LJP006 SKBR3 3H-GSK-2126458-0.12
